Gene set: Genes Down-Regulated In HD Markers In Human Fibroblasts GSE45516
Species: Homo sapiens
Database: Enrichr library HDSigDB Human 2021
Study: GSE45516
Set type: gene signatures collected for Huntington's disease research
Resource: https://www.hdinhd.org/

Genes (1076):
SULT1A3 SLC52A1 ADPRS NDUFS3 RPS6KB2 BRD2 ERN1 IRX1 GOLGA2 FBXO6 NOVA1 PUF60 KHDC1 F11R FGGY ZNF787 CRY2 SELENOM TCF25 NIPSNAP1 AKR7A3 TMEM208 MFSD2A TBX2 NR1D1
ZNF410 RPUSD1 NUTF2 RHOB AGAP1 MTMR14 MICOS13 TAMM41 DERL3 EP400 TECR MRPS2 METRNL SERPINA1 SCRN2 KEAP1 SNHG15 FAAP20 ATP5MC2 MCRS1 PSG3 VSIG10 ETNK1 NDUFA11 THOP1
B3GALT6 ELP5 PSG6 TNFAIP1 MANEAL SCAND1 TMEM171 RPP25 SNRNP40 UBE2Z MTFP1 TRIB3 STAT5A SLC35A2 MRPL23 CCDC71L GAMT HM13 MAP4K1 SULT1A1 SARS2 NPRL2 STAMBP RXYLT1 SDF2L1
PRSS3P2 FRMD8P1 LRRC8E ANO2 AGTRAP HBD UROD MED27 FMO1 KHDC1L TBL3 RBCK1 CAMK2N1 RFX2 AKAP13 GFRA3 C1R TSKU BOP1 CAMK1 DMAP1 MSC ETV5 THRAP3 DENND2A
ECHS1 RFT1 MGAT5B TMEM121B DDTL PSG9 MRPL54 DDX28 MRPL52 IL1B SLC35C1 PANX2 PRR22 ACP2 MLEC HPD TOM1 AHNAK ADCYAP1R1 DNPH1 ARL6IP4 PC KDM4B NDUFA2 DFFA
MYOM2 RAB32 TBL2 HIRA ZCCHC2 CXCL2 YY1 SIRT3 HPS1 LSM4 CEBPA MUC5B RPL10L CKAP4 ROPN1L SURF2 SUN1 SLC25A11 BCKDHA BCL3 ZBTB24 CCDC85B VPS37C DDX56 C3
PAOX DDX39B PSMD9 NOB1 CABP4 SMAD6 CSNK1D ABCF2 VMA21 CHI3L1 MRPS18A SLC2A14 DCAF7 SSH1 TMCO4 CWF19L1 ZDHHC9 ALKBH7 SYS1 SDHC ZMYND19 ATG4B JMJD6 TMEM160 PRMT1
ZSCAN5A HOMER3 MX1 DDT PLBD2 MRPS18B ATP6V0B BDKRB1 TRAPPC3 SLC27A5 ANP32B PEX16 LMF1 TRAPPC6A SRGAP1 SOCS3 LRP10 PHF13 PMF1 RPH3A SNX11 RNF126 XPNPEP2 PRPH MYBBP1A
EMILIN2 SLC2A3 PGK1 MAP2K2 MPDU1 TMED4 BAD EEFSEC ARF6 DHRS13 GLIS3 ABHD4 PARL FBXL16 PREB LRFN3 PTGES2 PPIF EXOSC3 FBL CUL5 NME1 CIART MRPL4 PVR
ZNF511 SLC61A1 RPL23 MAP2K3 SLC22A9 SLC7A1 AKR7L TBL1Y CENPB PGAP2 CTDSPL IFI35 CDK9 EXOSC2 CNKSR3 TYSND1 GADD45GIP1 FASTK CIAPIN1 DYNC1LI2 GH1 GRK2 CCDC124 RGS14 DUSP5
FAAP100 POP7 TIMM50 SLC66A2 SLC3A2 PLPP2 GSTM4 LIPA RNF220 FRAT1 TMEM53 IMP4 NCBP2AS2 NAALADL1 ARHGAP26 CISH SERTAD1 DGCR6 MRPL2 NUDT22 ALPP RNF19B NDST1 EOLA2 HRH1
BCL2L11 BARX2 EEF1D WHR1 VPS18 RGMA UBL4A RNF187 SCO2 FZD8 PIANP MRTO4 SERTAD3 CDC14C TRAF3IP2 TGIF1 HMOX2 CD320 CCDC22 NAV1 MRPS26 CUEDC2 PER1 SBSN PPOX
GSTT2 PLEKHJ1 TBCB ITPA SLC52A2 TMEM120A GTPBP6 RRP7A SLX1B SMUG1 ARHGEF40 PRSS1 PSMG4 MARCHF9 TSKS ERCC1 SNX17 ENTR1 WIPI2 PLA2G2A SH3PXD2B GRPEL1 TENM1 KLF16 BLVRB
PPAN FRMD8 DUSP2 STOML2 NMRAL1 ARL2BP RNF113A PSG1 PPP1CA PTGS1 DTD1 TSPAN17 ECI1 FAM174C RPUSD2 CYREN BAK1 SLC39A7 METTL26 DUSP1 GPR161 POLD2 LMBR1L FES GSTZ1
SNAP47 TUSC1 MRPS12 MRPL57 TWF2 BDH1 TCEA2 THRA ELOVL5 PTMA NUDT1 POLR1H ZIK1 SLC25A33 SLC39A13 ALKBH5 SEPTIN6 HSD17B10 HMCES CLPP TLE3 TMEM121 UBE2L6 ATP6V0D1 GAPDHS
FUCA2 CSPG5 SMAD3 KLHL22 AXIN1 PES1 NCKIPSD IL1R2 CALY DEF6 NKX2-1 CDH18 NAXE SLC13A3 FNTB RAB3D HIC2 CD44 OGFOD2 RADIL SNX8 CCR10 ADCK1 KTI12 WDR5
AKIRIN1 NDUFB10 PGP ERG RFXANK TEAD4 ZNF324B TSR3 ANKRD35 AIFM2 CA9 NR4A1 ZFP41 IER5L PMPCA TSPO THOC6 FOXC1 AKIP1 ZNF316 CEACAM6 MRPS16 GCAT NTHL1 SLC35B2
AURKAIP1 SLC35F6 CEACAM5 AK2 EBP YJU2 B4GAT1 GFPT2 BRMS1 SPPL2B BNIP1 TPRN PQBP1 POLR3H PKIB ATP1B3 KCNK15 CH25H TAF6L NUDT7 NFKBIA EPOP OPA3 CSNK1G1 CHCHD6
DESI2 CHTOP MEGF8 DIRAS1 SACK1G UBE2G2 AEN ADAMTSL1 WARS1 KATNB1 DENND1A P2RX4 DAPK2 AIP ZSCAN5DP WDR18 PYCARD RFC2 HACL2 ATL3 GRIN3A S100A6 AFG3L1P GJB4 EXOSC4
PEX14 DCAF11 AP3D1 CARD19 ST6GALNAC4 CCDC86 PLLP PRDX5 AIMP2 YIF1B R3HDM4 OGDH LLGL1 MFAP4 TMEM222 TGFBRAP1 SH3GLB2 CTU2 ABCB8 UGT3A2 TRMT1 ST3GAL1 IMP3 MRPL21 MSX1
MRPL58 SFRP1 PRSS3 SLC27A3 SLC22A10 ALPI KLHDC4 DPP6 FADD CSHL1 ODC1 TGFB3 CIB1 FARSA SPSB1 QTRT1 ELP6 MTG1 ZNF174 CUEDC1 TIPE1 JUN KRT81 PML SULT1A2
EVA1B NEURL2 SLC25A25 EIF3G KLHDC3 TPGS1 TAGLN2 SLC37A1 RRP1 PGD TNFRSF21 NFIX TMED1 TRAPPC5 GSTO2 CBS CASP9 RARRES1 IKBKE POLR1C ZSWIM7 TIRAP MBLAC1 DAB1 RRAD
SNX21 SNAPC2 TLCD3A KAT5 TKT ENDOV RAB40C SLCO2A1 LONP1 TIMM13 NONO FRAS1 FAM167B HLA-DQB2 GEMIN4 PCGF2 GALK1 TWIST2 TRIOBP THSD4 GPANK1 TSLIG3C PHGDH UBE4B PXMP2
NOSIP POFUT4 EFHD2 ZNF324 NRIP3 PCDHB6 PSMB3 H2AX GATA6 MANBAL BHLHE40 GLG1 NDUFV1 RNF41 SIVA1 FASTKD4 KLHDC10 ARL16 XDH BOC RPPH1 SEC14L2 FLYWCH1 ARL2 SH3BP5
LSM2 MECR MEAK7 BCL9L YBEY UGT3A1 RBFA TCF3 EFEMP1 WDR54 GGA2 GPX4 MRGPRF CC2D1A AVPI1 USP36 DUSP14 TMEM11 TAF10 CHMP1B TOMM34 DNAJC22 DEDD PRSS2 B9D1
TRMT61A MACROH2A2 TERF2 HAS3 DCXR MRPS34 BCAT2 NDUFS8 LRRC27 DNLZ CHD4 SMPD2 P3H2 MRPL12 RNF213 COPS6 IBA57 CXCL3 FLOT2 NAPRT NOP16 CDKAL1 PPP4C GPR157 ZNF496
TRAP1 DGUOK MPG CCNQ PCDH10 MSX2 TIMM22 ATAD3A EBPL RHOD MX2 RANGRF IPO4 PATZ1 DBP PPAN-P2RY11 EGR3 CTBP1 JUNB AP1S1 EIF1AD CNDP2 MTA2 SPHK1 MAPK1
PRKCSH RUVBL2 RNASEH2C XTBD1 ABT1 DYNC1H1 ACOT11 GPR146 BANF1 ELK1 UQCRC1 ICAM1 SLC35H1 SPATA24 PFKL TRIM35 TMEM268 B3GAT3 ITPRIP MAGIX EOLA1 NUBP2 ALDH2 DCTPP1 SNU13
FIBP TNIP2 MCRIP1 SHMT2 ABHD11 EIF4A3 BMP8B KCNE1 GPATCH8 PIP5KL1 UQCC2 NDUFS2 ATAD3C RCN3 TBCD KLF10 AR UNG CXXC5 ASB13 CSH2 LANCL2 MVB12A UBE2J2 ZC3H12A
SLC45A2 SLIT2 RAB42 ELF4 URB2 MAPKAPK2 TUSC2 SEMA4C DNAJB1 FMNL2 BLOC1S4 CHST11 SRRM2 CDC14B UBE2S BIN1 DGCR6L PSMB10 GSTT2B RRP12 MAF TOR4A CCDC163 GSDME KLF13
SLC68A1 CCT5 NDUFB7 ACY1 PRAF2 GPC6 NKX6-3 PSG4 PGAM5 HAX1 GPR12 MPV17 ATAD3B PITHD1 PPARGC1B RPS28 ARAP3 RRP7BP SNHG7 BROX PLK3 ENTPD6 TST JMJD4 TP53
MYG1 DANCR GADD45B BGLAP TIMM44 RALGDS MAPK12 NXT1 LSAMP CSRNP1 FBXW9 NLE1 PPP1R16A KRT18 GET4 CENPV SRA1 GPR4 KLF15 C1QTNF6 PEX5 GEMIN7 NFYC SMOX PAX8
CDC42EP2 ZMAT5 ERI3 HRAS PDLIM4 ZSCAN5B MIB2 FCRLA SSU72 RAB35 PAM16 HMG20B CEACAM7 ZMYM3 NQO2 JUND ATF3 FBXO31 HINT2 MAFF ZBTB7A EMG1 SLX1A USE1 TEF
NOD1 RNH1 ECSIT ILF3 HSPA14 TLNRD1 ANTKMT PRELID1 WDR74 FRAT2 CEACAM1 FGF14 IER2 FXYD5 CHURC1-FNTB TSSC4 MACROD1 SULT1A4 AAMP LMTK1 COPE HNRNPA0 PSG7 SLC30A1 ING1
AFP NNMT EPOR USF1 PKN1 CHCHD5 SLC29A1 DHX37 MRPS25 TRIM15 ADAM12 SLC19A1 FKBP4 ABCF2-H2BK1 TNFSF9 KLF2 CARHSP1 TICAM1 SLC25A15 EZH1 RGS3 PEX26 HLX PYCR1 LRRC43
PSG8 YRDC NAB2 TMEM204 PEMT RPAIN ALPG TARBP2 CMTM7 IDH3B HYI HSD17B1 ROBO4 DTNBP1 FAM43A MSRA OTUB1 SRXN1 UBIAD1 FLT3LG NLGN3 MAD2L2 EXOSC5 HTRA2 SNX12
UQCC3 THAP7 FOSL1 HSPBP1 CLN6 BMP8A IL17RC RAB33A ZNF784 DNAH10 MRPL38 GGACT LDC1P ANKRD13C AKR7A2 SSNA1 APH1A HBB ANKRD16 PPM1J NRF1 PROSER3 SMARCB1 LENG1 SPTAN1
EPHA4 THBD TTYH2 MED16 HSF1 NDUFS7 TMEM205 DHPS SLC22A25 LRRC41 PEX10 MUC5AC R3HCC1 NR4A2 DNAH1 COX5B ZNF593 RABL6 IRF2BP2 ANKRD11 CRAT DDX54 OGFOD3 PLAAT1 PDAP1
MRPL43 SMARCD2 CHDH ARID5A PCIF1 PAFAH1B3 GH2 FUT4 HSPB8 PSMG3 GRM6 DCAF15 RELB CCDC28B MTUS1 ZNF408 GRM2 ATG101 PSENEN CYB5R2 PSMB7 NTMT1 IDH3G EIF4EBP1 SUN5
COA7 GAS7 RNF7 PGAP3 ZFPL1 UBE2M IRF2BPL IFT140 SNAI1 BAIAP2 TBC1D22A RAE1 REX1BD DDX51 SLC50A1 TREX1 AGFG2 GPN2 SDHAF1 ZNF672 TSHR FLAD1 CSH1 GGCX TMEM141
PIGO PSME3 DEF8 EIF6 MOBP SMIM12 GLIS2 MAVS RAB20 PDXK IRF1 SIK1 ABCC6 SELENOH ZSCAN5C BYSL PRKCZ HLA-DQB1 FPGS AP5B1 SIGIRR CXCL1 LMAN2 DNTTIP1 ISG20L2
MRPL11 SLC39A1 GCDH ATF5 PGLS GSTP1 RFLNB RHBDD2 DNPEP MYO10 B9D2 SPATA2L UBXN6 POLR2I IDH2 POLE4 SAMD10 TNFRSF12A MACROH2A1 POLDIP2 TOMM22 SQLE UBXN1 ZNRF1 GRB10
NANS GRK6 VGLL4 ARHGAP35 MAD1L1 SNRPB PMF1-BGLAP NOC4L PTP4A3 PRPF4 MRPL28 TIMM17B HDHD5 RRP9 ZC3HAV1 NFIC SLC25A22 NOL12 UBN1 ARF5 EPHB6 TBL1X G6PC3 HES1 ADCK2
MT3
